CHIR-124
Homo sapiens, Enrichr library LINCS L1000 Chem Pert Consensus Sigs

Set type: genes differentially expressed after treatment with a drug or compound
Resource: https://maayanlab.cloud/sigcom-lincs/#/Download

Up-regulated or higher (239):
RET, PPP1R7, NOC3L, ZBED2, CPNE1, SCAND1, NME5, MCTP1, FUCA1, ERGIC3, KRT10, TNFAIP3, IFI27, CD52, WDR45B, PGC, PFDN2, TMEM158, SSRP1, PTPRN2, WDR3, SOX9, SRM, PIGG, CCP110,
TCTN3, CYB5R1, TOB1, STC2, TERF2, TNFRSF10B, STK26, MAK16, RNF14, PPRC1, ASPN, NSMF, MLX, TWNK, SURF1, BIRC3, BECN1, NOLC1, ABCG2, TCFL5, GSTM3, MFHAS1, CXCL13, LRIF1, GUCY1A1,
FTSJ1, PCK2, GGT1, CCNE1, ASNS, CXCL10, PHGDH, PER2, PRPF4, SHMT2, KRT17, CD86, CCDC86, TPPP3, OLFML2A, GGCT, ZNF232, STAMBP, OLFM1, PLTP, IDO1, RXYLT1, PTPN7, BTG3, ATP5PB,
SFXN1, CEP57, CIAPIN1, SCD5, XPOT, PAK1IP1, AGT, IL1RN, FBXL12, ABAT, KCTD5, MXRA5, GNPDA1, FAM107A, EIF6, RAP2C, CHAC1, IL12RB2, ASS1, CCL20, CXCL8, ACAA1, DYRK3, TNFAIP2, POLE3,
DR1, TRIAP1, CCL18, ISG20L2, MRTO4, PJA1, SDC4, VCAM1, NACC2, RWDD2B, RAMP1, TRIM36, IL32, DACH1, CCL4, ANKRD10, RBP1, AREG, CLEC3B, ARPC5L, UBE3B, OGN, ADAM28, CCDC6, S100A2,
DNTTIP2, PNPLA4, ORM1, CLU, TIMM9, CCL8, PABPC4, ATF3, TAP1, NFKBIA, LAPTM4B, MAGEA3, FNTA, PYCR1, ATP6V0D1, COPS2, RRP12, SRR, ARFIP2, UTP14A, KRT16, TRIM66, EIF3G, COASY, DUSP7,
FMO1, C3, PNO1, ALG5, PCDH17, GAA, TICAM1, SERPINA1, EIF2S1, ZNF593, GBP1, AFG2B, KRT6A, TFRC, ASCL1, OXLD1, RAB5IF, DDX21, TOR4A, MAPRE1, COL3A1, PSTPIP2, NOD2, DPH2, DNAJA3,
AKAP8, SPATS2L, CDC42SE1, ANK2, PAQR6, ABCB6, PGAM1, NR1H3, PPIF, LRRN3, TOMM70, FLAD1, EGR2, YTHDF1, CDKN1A, DFFA, PCDH9, IDH3A, CSTA, EIF3J, CEBPG, LTB, CSNK2A2, RER1, SAC3D1,
MFAP5, ADO, TFEC, ZFAND1, LRRC59, TAF7, ZBTB43, CXCL2, UBE2G2, HLA-DQA1, RELB, SCG2, NAXD, ADAM8, GAL, UFM1, CXCL14, CTSK, ESR1, CHERP, SCLY, AHCY, BMP5, IER3, CNTNAP2,
TMX2, NOP16, RGS10, ZNF264, STK25, TSPAN1, PTP4A2, PHKA1, RCHY1, TWIST1, MCOLN1, JAM2, MYRF, FDXR

Down-regulated or lower (248):
ADAM10, ADGRG6, ADI1, ADM, AEBP1, AKAP7, AKR1C3, ALCAM, ALDH1A3, AMIGO2, ANXA1, ANXA3, APOD, ASPM, ATP9A, AUTS2, AZGP1, BAZ2B, BBX, BICRAL, BNIP3L, BTG1, CADPS2, CALML5, CAMK2N1,
CARHSP1, CAV2, CBLB, CCN2, CCNA2, CCNB2, CD55, CDC25B, CDH2, CDK14, CDK19, CEACAM1, CEACAM5, CEACAM6, CENPF, CENPU, CFLAR, CHIC2, CHN2, CITED2, CLSTN1, CNPY3, COCH, COL5A2, COQ8A,
CRYM, CSGALNACT1, CST1, CUL4B, DAAM1, DAB2, DEFB1, DHRS3, DKK3, DLC1, DOCK4, DPYSL2, DST, DUSP6, EFEMP1, EMP2, EPHB2, EPS8, ERBB2, ERBB3, F2R, FADS1, FAM114A1, FDFT1, FDPS,
FGF13, FOXO4, FSTL1, FUT8, FXYD2, FXYD3, FZD2, GABARAPL1, GALNT1, GLRX, GNE, GNPTAB, GPRC5B, HBP1, HMGCR, HMGCS1, HNRNPH3, HPGD, ID2, ID4, IDI1, IFI16, IFIT1, IGFBP1, IGFBP5,
IGLL1, INHBA, INHBB, INPP4B, INSIG1, INTS3, IRS1, IRS2, ITGB5, ITGBL1, IVNS1ABP, JADE2, JARID2, JCHAIN, KAT6B, KCNS3, KDM3A, KLHDC2, LAMA4, LANCL2, LBH, LGR4, LHFPL2, LMO2, LOXL2,
LPIN1, LRP10, LSS, LTBP2, LXN, MACF1, MAP3K5, MAPKAPK2, MARCKSL1, MBNL1, MBNL2, MDFIC, MDK, MEIS2, MET, MICU1, MID1, MPDZ, MSMO1, MTUS1, MYC, MYH10, MYO6, NAV2, NCALD,
NCOA2, NDRG1, NEDD9, NEK7, NETO2, NMI, NR3C2, NR4A2, NRIP1, NRP1, NUAK1, OAS1, OXTR, PAPSS2, PBXIP1, PCOLCE2, PEG10, PHLPP1, PIP, PLAT, PLCB4, PLIN2, PLOD2, PLS1, PLSCR4,
PNRC1, POLD4, POLE2, PRG2, PROM1, PRSS23, RAB15, RAPGEF2, RAPGEF5, RB1CC1, RFX5, RIN2, RND3, RNF128, RNF130, RREB1, S100A6, SASH1, SC5D, SCCPDH, SFRP1, SGK1, SH3BGRL, SKP1, SLC11A2,
SLC12A2, SLC1A1, SLC26A2, SLC2A10, SLC38A2, SMAGP, SMARCC1, SMC4, SMYD2, SMYD3, SORL1, SOX4, SPARC, SPOCK1, SPRY2, SPTBN1, ST3GAL6, STMN1, SVIL, SYNM, TARBP1, TBC1D4, TCF12, TCF4, TCN1,
TFDP2, TFPI, TGFBI, TGFBR3, TLE4, TMEM50A, TNFSF10, TPM1, TRIB2, TSC22D2, TSPAN13, TTK, TUBA1A, UCHL1, UGP2, VGLL4, VOPP1, WDTC1, WWTR1, YPEL5, ZHX2, ZMIZ1, ZNF395
